Gene list: BRD-A24396574_celastrol_LNCAP_3_h_3.33_um
Species: Homo sapiens
Database: Harmonizome dataset LINCS L1000 CMAP Signatures of Differentially Expressed Genes for Small Molecules
Set type: small molecule perturbation
Association: gene-small molecule associations by differential expression of gene following small molecule perturbation
Measurement: gene expression by L1000 assay

Increased expression (83):
1060P11.3, ADAMTS1, ADM, ATF3, BAG3, BAMBI, BCL10, BRD4, CDKN1A, CEBPB, CHAC1, CHORDC1, CKS2, CLU, CNOT4, CSRP2, CSTA, DDIT3, DDIT4, DEPP1, DNAJA1, DNAJB1, DNAJB4, DNAJB9, DUSP1,
DUSP2, DUSP5, DUSP6, EFNB2, EGR1, EGR3, FMO1, FOS, FOSB, GEM, GULP1, H2BC8, HBD, HERPUD1, HES1, HMOX1, HSPA1A, HSPA4L, HSPA5, HSPA6, HSPA8, HSPB1, HSPH1, IER5, IFRD1,
IL1R2, JMJD6, JUNB, KLF2, KLF4, KLF6, KRT13, KRT19, MAFF, MAN1A1, MCL1, NR4A1, NR4A2, OSER1, PMAIP1, PPP1R15A, PTGER4, RGS1, RHOB, SERPINB5, SERPINH1, SLC2A3, SLC38A2, SPP1, SPRR3,
SPRY4, SRGN, TGIF1, VCAM1, ZFAND5, ZFP36, ZFP36L2, ZNF331

Decreased expression (38):
- APOD (apolipoprotein D)
- ARHGAP29 (Rho GTPase activating protein 29)
- ASCL1 (achaete-scute family bHLH transcription factor 1)
- CASP10 (caspase 10)
- CD47 (CD47 molecule)
- CD9 (CD9 molecule)
- CFB (complement factor B)
- CIRBP (cold inducible RNA binding protein)
- CPE (carboxypeptidase E)
- CTSH (cathepsin H)
- CXCL14 (C-X-C motif chemokine ligand 14)
- DDHD2 (DDHD domain containing 2)
- EXT1 (exostosin glycosyltransferase 1)
- GPER1 (G protein-coupled estrogen receptor 1)
- GPRC5B (G protein-coupled receptor class C group 5 member B)
- GSTA4 (glutathione S-transferase alpha 4)
- LAPTM4B (lysosomal protein transmembrane 4 beta)
- LIMCH1 (LIM and calponin homology domains 1)
- LMO3 (LIM domain only 3)
- LSM5 (LSM5 homolog, U6 small nuclear RNA and mRNA degradation associated)
- LYPLA1 (lysophospholipase 1)
- MICAL2 (microtubule associated monooxygenase, calponin and LIM domain containing 2)
- MT1E (metallothionein 1E)
- NDUFC2 (NADH:ubiquinone oxidoreductase subunit C2)
- NMU (neuromedin U)
- NRN1 (neuritin 1)
- OLFM4 (olfactomedin 4)
- PARP1 (poly(ADP-ribose) polymerase 1)
- PCP4 (Purkinje cell protein 4)
- PEG10 (paternally expressed 10)
- SCARB2 (scavenger receptor class B member 2)
- SPARC (secreted protein acidic and cysteine rich)
- SRD5A1 (steroid 5 alpha-reductase 1)
- TFF1 (trefoil factor 1)
- TFF3 (trefoil factor 3)
- TFPI2 (tissue factor pathway inhibitor 2)
- TPD52 (tumor protein D52)
- TXNIP (thioredoxin interacting protein)
